# oxolinic acid

Organism: Homo sapiens
Source: DSigDB
Evidence: expression signature from Connectivity Map microarrays

Down in HL60 cells (44):
- AZU1 (azurocidin 1)
- UBA1 (ubiquitin like modifier activating enzyme 1)
- TGFB1 (transforming growth factor beta 1)
- ELANE (elastase, neutrophil expressed)
- STXBP2 (syntaxin binding protein 2)
- PRKCSH (PRKCSH beta subunit of glucosidase II)
- TFPT (TCF3 fusion partner)
- PCGF1 (polycomb group ring finger 1)
- PRTN3 (proteinase 3)
- COPE (coat protein complex I subunit epsilon)
- LPCAT4 (lysophosphatidylcholine acyltransferase 4)
- PTOV1 (PTOV1 extended AT-hook containing adaptor protein)
- TRIM28 (tripartite motif containing 28)
- LINC00273 (long independently transcribed non-coding RNA 273)
- BRD4 (bromodomain containing 4)
- CAMK1 (calcium/calmodulin dependent protein kinase I)
- SIGMAR1 (sigma receptor chaperone 1)
- DNM1 (dynamin 1)
- HOMER3 (homer scaffold protein 3)
- RHOG (ras homolog family member G)
- SLC16A3 (solute carrier family 16 member 3)
- DPM3 (dolichyl-phosphate mannosyltransferase subunit 3, regulatory)
- SLC39A4 (solute carrier family 39 member 4)
- TEX264 (testis expressed 264, ER-phagy receptor)
- BOP1 (BOP1 ribosomal biogenesis factor)
- MED16 (mediator complex subunit 16)
- UBE2M (ubiquitin conjugating enzyme E2 M)
- CARM1 (coactivator associated arginine methyltransferase 1)
- SCARB1 (scavenger receptor class B member 1)
- VARS1 (valyl-tRNA synthetase 1)
- UCKL1 (uridine-cytidine kinase 1 like 1)
- ZFP36L2 (ZFP36 like 2 zinc finger CCCH-type)
- TMEM160 (transmembrane protein 160)
- HRAS (HRas proto-oncogene, GTPase)
- RASGRP2 (RAS guanyl releasing protein 2)
- TCIRG1 (T cell immune regulator 1, ATPase H+ transporting V0 subunit a3)
- NT5DC2 (5'-nucleotidase domain containing 2)
- YIPF3 (Yip1 domain family member 3)
- DGKZ (diacylglycerol kinase zeta)
- FBXL15 (F-box and leucine rich repeat protein 15)
- KLF13 (KLF transcription factor 13)
- ATP5F1D (ATP synthase F1 subunit delta)
- MAD1L1 (mitotic arrest deficient 1 like 1)
- SPI1 (Spi-1 proto-oncogene)

Up in HL60 cells (36):
- FBXO11 (F-box protein 11)
- RPLP2 (ribosomal protein lateral stalk subunit P2)
- IER3IP1 (immediate early response 3 interacting protein 1)
- SLC39A8 (solute carrier family 39 member 8)
- RPS11 (ribosomal protein S11)
- SRR (serine racemase)
- RPL14 (ribosomal protein L14)
- UTP18 (UTP18 small subunit processome component)
- SLC16A1 (solute carrier family 16 member 1)
- RPAIN (RPA interacting protein)
- MCL1 (MCL1 apoptosis regulator, BCL2 family member)
- EEF1D (eukaryotic translation elongation factor 1 delta)
- TXN (thioredoxin)
- TRAM1 (translocation associated membrane protein 1)
- NUCKS1 (nuclear casein kinase and cyclin dependent kinase substrate 1)
- PGK1 (phosphoglycerate kinase 1)
- SNORA29 (small nucleolar RNA, H/ACA box 29)
- SNRPE (small nuclear ribonucleoprotein polypeptide E)
- HSP90B1 (heat shock protein 90 beta family member 1)
- RPL27A (ribosomal protein L27a)
- VDAC3 (voltage dependent anion channel 3)
- FGFR2 (fibroblast growth factor receptor 2)
- RPL37A (ribosomal protein L37a)
- EIF5B (eukaryotic translation initiation factor 5B)
- ANKRD12 (ankyrin repeat domain 12)
- PMCH (pro-melanin concentrating hormone)
- IDI2-AS1 (IDI2 antisense RNA 1)
- PRRC2C (proline rich coiled-coil 2C)
- RPS10 (ribosomal protein S10)
- RHEB (Ras homolog, mTORC1 binding)
- ATP6V0E1 (ATPase H+ transporting V0 subunit e1)
- EEF1E1 (eukaryotic translation elongation factor 1 epsilon 1)
- ADAM10 (ADAM metallopeptidase domain 10)
- RPL38 (ribosomal protein L38)
- TCP1 (t-complex 1)
- OPHN1 (oligophrenin 1)
